Organism: Homo sapiens
Source: Enrichr library LINCS L1000 Chem Pert
Set type: genes differentially expressed after treatment with a drug or compound
Resource: https://clue.io/

Up-regulated or higher (47):
CDHR1, BCR, HSPH1, ARID4B, NEMP1, IDS, SFRP1, MPZL1, CACFD1, MYCBP2, DNMT1, EP300, KIF18B, REEP4, PTK2B, ALDOB, ITSN1, SH3BP5, NPEPL1, HLA-DMA, AASS, BMP7, ANKRD12, KCNQ1, ERLIN1,
CPD, AICDA, CD81, CAPRIN1, LOXL1, IGHMBP2, RREB1, EMILIN1, CUL9, CEP76, SOS2, BAZ2A, NPRL3, CLN3, TJAP1, HSP90B1, LINC01565, MELK, PRPF18, FAM149B1, DICER1, EHD2

Down-regulated or lower (29):
ADRA2A, ATP5MJ, C6orf62, CACNA1I, CACNB1, CCNC, CDK1, CMPK1, ETF1, EYA2, FAM120A, FMO2, GFPT1, GOLGB1, OPLAH, PLCB3, PLXND1, TSPAN6, ZNF287, ZNF783, ZNF787, ZNF79, ZNHIT2, ZNHIT3, ZNHIT6,
ZSCAN12, ZSCAN16, ZYX, ZZEF1

Gene list: CPC005 MCF7 6H-ethacrynic acid-10.0
